# CPC006 MDST8 6H-valdecoxib-177.6

Organism: Homo sapiens
Source: Enrichr library LINCS L1000 Chem Pert
Set type: genes differentially expressed after treatment with a drug or compound
Resource: https://clue.io/

Up-regulated or higher (67):
AAK1, ACBD3, ACSF2, ADH5, ADK, ANGEL2, ANGPT2, ANO2, AOX1, ARIH1, ATP2A3, BLNK, BLOC1S1, BMP2K, CALM1, CANX, CASP10, CD68, CDC14B, CHMP3, CHRD, CLCA2, CRTC1, CYP3A43, DENR,
DMWD, DNTTIP2, DPT, DRD1, EEF1D, EIF4B, EPAS1, ERG, FAM53B, FERMT2, FUBP1, FZD1, GABRA4, GAP43, GGTLC1, GOLGA2, GPATCH8, GPR37, GPRASP3, GTF2E2, GZMB, H4C4, HERC6, IGHM, IL13RA1,
INVS, KATNA1, LILRA6, MELK, NUP188, NXT1, PTBP2, PTK2B, RETREG2, RNF34, RRN3, SMYD3, STAMBP, STX1A, TADA3, WWC2, XPO7

Down-regulated or lower (97):
- ATRAID (all-trans retinoic acid induced differentiation factor)
- CA12 (carbonic anhydrase 12)
- TJP1 (tight junction protein 1)
- KRIT1 (KRIT1 ankyrin repeat containing)
- DDX31 (DEAD-box helicase 31)
- CADM4 (cell adhesion molecule 4)
- DNAJC1 (DnaJ heat shock protein family (Hsp40) member C1)
- LHX1 (LIM homeobox 1)
- ZPBP (zona pellucida binding protein)
- HNF4G (hepatocyte nuclear factor 4 gamma)
- CFAP68 (cilia and flagella associated protein 68)
- ZNF821 (zinc finger protein 821)
- MYO1F (myosin IF)
- ZRSR2 (zinc finger CCCH-type, RNA binding motif and serine/arginine rich 2)
- ARPC2 (actin related protein 2/3 complex subunit 2)
- NOTCH1 (notch receptor 1)
- RGS10 (regulator of G protein signaling 10)
- AOX1 (aldehyde oxidase 1)
- ATF7IP (activating transcription factor 7 interacting protein)
- ARHGAP28 (Rho GTPase activating protein 28)
- ZNF84 (zinc finger protein 84)
- FSD1 (fibronectin type III and SPRY domain containing 1)
- ZNHIT1 (zinc finger HIT-type containing 1)
- CLCNKB (chloride voltage-gated channel Kb)
- NENF (neudesin neurotrophic factor)
- ZNF862 (zinc finger protein 862)
- PPP2R5B (protein phosphatase 2 regulatory subunit B'beta)
- BTBD7 (BTB domain containing 7)
- TAOK1 (TAO kinase 1)
- ZYX (zyxin)
- MICALL1 (MICAL like 1)
- APBB2 (amyloid beta precursor protein binding family B member 2)
- CCHCR1 (coiled-coil alpha-helical rod protein 1)
- ARHGAP25 (Rho GTPase activating protein 25)
- ZZEF1 (zinc finger ZZ-type and EF-hand domain containing 1)
- ZNF93 (zinc finger protein 93)
- CACNG4 (calcium voltage-gated channel auxiliary subunit gamma 4)
- CFAP45 (cilia and flagella associated protein 45)
- CEP170 (centrosomal protein 170)
- ZNF83 (zinc finger protein 83)
- TBPL1 (TATA-box binding protein like 1)
- ATXN10 (ataxin 10)
- RAB11FIP2 (RAB11 family interacting protein 2)
- EIF5A (eukaryotic translation initiation factor 5A)
- CTDP1 (CTD phosphatase 1)
- RAB3GAP1 (RAB3 GTPase activating protein catalytic subunit 1)
- POLR1HASP (POLR1H antisense, pseudogene)
- ERBIN (erbb2 interacting protein)
- GYG2 (glycogenin 2)
- TNK2 (tyrosine kinase non receptor 2)
- ARFGAP1 (ARF GTPase activating protein 1)
- HTR5A (5-hydroxytryptamine receptor 5A)
- ADRA1A (adrenoceptor alpha 1A)
- TEX41 (testis expressed 41)
- AKAP9 (A-kinase anchoring protein 9)
- MFNG (MFNG O-fucosylpeptide 3-beta-N-acetylglucosaminyltransferase)
- COPS7B (COP9 signalosome subunit 7B)
- NAXD (NAD(P)HX dehydratase)
- ZSCAN16 (zinc finger and SCAN domain containing 16)
- COIL (coilin)
- COPS8 (COP9 signalosome subunit 8)
- PCLAF (PCNA clamp associated factor)
- ESR1 (estrogen receptor 1)
- HBB (hemoglobin subunit beta)
- AP1M2 (adaptor related protein complex 1 subunit mu 2)
- HNRNPH3 (heterogeneous nuclear ribonucleoprotein H3)
- ABI2 (abl interactor 2)
- KCNQ1 (potassium voltage-gated channel subfamily Q member 1)
- DSG2 (desmoglein 2)
- DLGAP4 (DLG associated protein 4)
- LMAN2L (lectin, mannose binding 2 like)
- ATF1 (activating transcription factor 1)
- CACNG5 (calcium voltage-gated channel auxiliary subunit gamma 5)
- RAE1 (ribonucleic acid export 1)
- CPOX (coproporphyrinogen oxidase)
- KLHL22 (kelch like family member 22)
- BBLN (bublin coiled coil protein)
- DBP (D-box binding PAR bZIP transcription factor)
- CHD7 (chromodomain helicase DNA binding protein 7)
- ANKRA2 (ankyrin repeat family A member 2)
- ZSCAN12 (zinc finger and SCAN domain containing 12)
- IL21R (interleukin 21 receptor)
- PWP1 (PWP1 homolog, endonuclein)
- CSGALNACT2 (chondroitin sulfate N-acetylgalactosaminyltransferase 2)
- BEX4 (brain expressed X-linked 4)
- CBFA2T2 (CBFA2/RUNX1 partner transcriptional co-repressor 2)
- JUN (Jun proto-oncogene, AP-1 transcription factor subunit)
- API5 (apoptosis inhibitor 5)
- ASS1 (argininosuccinate synthase 1)
- CUL4B (cullin 4B)
- FKBP1A (FKBP prolyl isomerase 1A)
- ZNF839 (zinc finger protein 839)
- MPP3 (MAGUK p55 scaffold protein 3)
- CLEC7A (C-type lectin domain containing 7A)
- IGHM (immunoglobulin heavy constant mu)
- ABL1 (ABL proto-oncogene 1, non-receptor tyrosine kinase)
- INO80B (INO80 complex subunit B)
